Set: BRD-K68174511_torin-2_MCF7_24_h_3.33_um
Species: Homo sapiens
Database: Harmonizome dataset LINCS L1000 CMAP Signatures of Differentially Expressed Genes for Small Molecules
Set type: small molecule perturbation
Association: gene-small molecule associations by differential expression of gene following small molecule perturbation
Measurement: gene expression by L1000 assay

Increased expression (157):
MPPED2, QPCT, NUPR1, MXI1, ISG15, KDM3A, HMOX1, SERPINE2, GUSBP3, MAFF, DHRS3, NACA, NPIPB3, DEPP1, STAT1, IFIH1, KHDRBS1, GADD45B, DSP, HSPA6, RND3, ISG20, INPP4B, STX1A, HSD17B11,
H2BC8, GPM6B, ATF4, TARBP1, ERBB3, OAS3, GOLGA8A, YPEL5, RBM5, HOOK2, PLSCR1, GPR37, LETMD1, ITGB5, 1060P11.3, STC2, GREM1, MS4A3, IRF9, N4BP2L2, NOP53, SETD5, ECPAS, HLA-C, ZFP36L2,
PPP1R15A, CEACAM6, KIF5C, IFI44, NBR1, KLF6, TSC22D3, CCNL2, JUN, IFITM1, CDK19, BTG1, SAT1, SST, BECN1, ATF3, VEGFA, GOLGA8B, RAP1GAP, RIGI, HECA, PSPC1, DDIT4, CHI3L1, TAF1D,
JUND, HSPA2, CCNL1, WIPI1, PKD1P1, PIK3IP1, IFI27, CXCL8, MX2, TRA2A, SYNGR3, ZSWIM8, ZNF91, DDX42, OPTN, NPTX2, SNHG32, BRD2, ST6GALNAC2, DDX60, WDR45, ABCC3, HERC6, MX1, NINL,
LOC399491, HES1, IFI6, CDK5RAP3, COCH, RNMT, C1QB, H2AC6, ELANE, ITGB4, NR4A2, FOXO4, DDIT3, ADM, MVP, PILRB, KLHL24, NDRG1, RIOK3, HLA-E, LOC100272216, OAS1, NEAT1, HBP1, MARF1,
PNRC1, SP100, AMIGO2, POLR1D, TDRD7, KYNU, IFRD1, CROCCP2, PRAME, BRD4, MZF1, CHN1, CCNB1IP1, S100P, SRSF7, VAT1, JUNB, TMEM45A, CBLB, TXNIP, IFI44L, RALGDS, SLC6A15, SH3YL1, ALG13,
NT5E, CARS1, DUSP1, CD44, GADD45A, ITGA3, PARP6

Decreased expression (116):
- ADIRF (adipogenesis regulatory factor)
- MCM5 (minichromosome maintenance complex component 5)
- CCND1 (cyclin D1)
- SERPINA1 (serpin family A member 1)
- SMCO4 (single-pass membrane protein with coiled-coil domains 4)
- TM7SF2 (transmembrane 7 superfamily member 2)
- GJA1 (gap junction protein alpha 1)
- TMX1 (thioredoxin related transmembrane protein 1)
- SIVA1 (SIVA1 apoptosis inducing factor)
- PCNA (proliferating cell nuclear antigen)
- FEN1 (flap structure-specific endonuclease 1)
- IMPA2 (inositol monophosphatase 2)
- LAGE3 (L antigen family member 3)
- RRM2 (ribonucleotide reductase regulatory subunit M2)
- SNRNP25 (small nuclear ribonucleoprotein U11/U12 subunit 25)
- THAP11 (THAP domain containing 11)
- GRK5 (G protein-coupled receptor kinase 5)
- ASF1B (anti-silencing function 1B histone chaperone)
- POP4 (POP4 ribonuclease P/MRP subunit)
- DCXR (dicarbonyl and L-xylulose reductase)
- MYBL2 (MYB proto-oncogene like 2)
- ADAM9 (ADAM metallopeptidase domain 9)
- NR2F2 (nuclear receptor subfamily 2 group F member 2)
- NDUFC1 (NADH:ubiquinone oxidoreductase subunit C1)
- CEBPA (CCAAT enhancer binding protein alpha)
- RANBP1 (RAN binding protein 1)
- PPP2R1B (protein phosphatase 2 scaffold subunit Abeta)
- DKK1 (dickkopf Wnt signaling pathway inhibitor 1)
- SUCLA2 (succinate-CoA ligase ADP-forming subunit beta)
- C6orf62 (chromosome 6 open reading frame 62)
- TMPO (thymopoietin)
- MFAP4 (microfibril associated protein 4)
- SNX10 (sorting nexin 10)
- ALDOC (aldolase, fructose-bisphosphate C)
- CDC42 (cell division cycle 42)
- PBK (PDZ binding kinase)
- PRDX4 (peroxiredoxin 4)
- SUV39H1 (SUV39H1 histone lysine methyltransferase)
- MCM4 (minichromosome maintenance complex component 4)
- STMN1 (stathmin 1)
- SPC25 (SPC25 component of NDC80 kinetochore complex)
- TMEM47 (transmembrane protein 47)
- DTL (denticleless E3 ubiquitin protein ligase adapter)
- CSE1L (chromosome segregation 1 like)
- MRPS14 (mitochondrial ribosomal protein S14)
- UBE2N (ubiquitin conjugating enzyme E2 N)
- BRCA1 (BRCA1 DNA repair associated)
- CDCA4 (cell division cycle associated 4)
- STIP1 (stress induced phosphoprotein 1)
- CBFB (core-binding factor subunit beta)
- SNRPG (small nuclear ribonucleoprotein polypeptide G)
- ABCD3 (ATP binding cassette subfamily D member 3)
- CDC6 (cell division cycle 6)
- PAICS (phosphoribosylaminoimidazole carboxylase and phosphoribosylaminoimidazolesuccinocarboxamide synthase)
- SLC39A8 (solute carrier family 39 member 8)
- MCM6 (minichromosome maintenance complex component 6)
- COL14A1 (collagen type XIV alpha 1 chain)
- FABP5 (fatty acid binding protein 5)
- GALE (UDP-galactose-4-epimerase)
- NOTCH2 (notch receptor 2)
- CTSH (cathepsin H)
- DCK (deoxycytidine kinase)
- LMNB1 (lamin B1)
- SPARCL1 (SPARC like 1)
- ASF1A (anti-silencing function 1A histone chaperone)
- ID3 (inhibitor of DNA binding 3)
- HSPB8 (heat shock protein family B (small) member 8)
- MAOB (monoamine oxidase B)
- PRPS1 (phosphoribosyl pyrophosphate synthetase 1)
- MAD2L1 (mitotic arrest deficient 2 like 1)
- FAS (Fas cell surface death receptor)
- MRPL12 (mitochondrial ribosomal protein L12)
- RRM1 (ribonucleotide reductase catalytic subunit M1)
- MCM3 (minichromosome maintenance complex component 3)
- ENO1 (enolase 1)
- HAT1 (histone acetyltransferase 1)
- GINS1 (GINS complex subunit 1)
- DHFR (dihydrofolate reductase)
- TYMS (thymidylate synthetase)
- KRT13 (keratin 13)
- SEPHS1 (selenophosphate synthetase 1)
- MCM2 (minichromosome maintenance complex component 2)
- EBP (EBP cholestenol delta-isomerase)
- MYCBP (MYC binding protein)
- MCM10 (minichromosome maintenance 10 replication initiation factor)
- CDK1 (cyclin dependent kinase 1)
- MCAM (melanoma cell adhesion molecule)
- CCNA2 (cyclin A2)
- TMEM14A (transmembrane protein 14A)
- AGT (angiotensinogen)
- HPRT1 (hypoxanthine phosphoribosyltransferase 1)
- ELAVL1 (ELAV like RNA binding protein 1)
- NR2F1 (nuclear receptor subfamily 2 group F member 1)
- CAPN1 (calpain 1)
- NDUFAB1 (NADH:ubiquinone oxidoreductase subunit AB1)
- ITM2A (integral membrane protein 2A)
- MREG (melanoregulin)
- PTGDS (prostaglandin D2 synthase)
- VRK1 (VRK serine/threonine kinase 1)
- HMGA2 (high mobility group AT-hook 2)
- ATP1B1 (ATPase Na+/K+ transporting subunit beta 1)
- GINS2 (GINS complex subunit 2)
- DMD (dystrophin)
- H2AX (H2A.X variant histone)
- SRM (spermidine synthase)
- NAT1 (N-acetyltransferase 1)
- EIF4E (eukaryotic translation initiation factor 4E)
- PCLAF (PCNA clamp associated factor)
- SKP2 (S-phase kinase associated protein 2)
- RFC3 (replication factor C subunit 3)
- DSCC1 (DNA replication and sister chromatid cohesion 1)
- TFDP1 (transcription factor Dp-1)
- POLR3K (RNA polymerase III subunit K)
- CETN2 (centrin 2)
- CDC25A (cell division cycle 25A)
- SELENOT (selenoprotein T)
